Organism: Homo sapiens
Source: Harmonizome dataset NIBR DRUG-seq U2OS MoA Box Gene Expression Profiles
Set type: drug perturbation
Association: gene-drug perturbation associations by differential expression of gene following drug perturbation
Measurement: gene expression by RNA-seq

Increased expression (7):
- FAU (FAU ubiquitin like and ribosomal protein S30 fusion)
- ROMO1 (reactive oxygen species modulator 1)
- RPL37A (ribosomal protein L37a)
- COX6A1 (cytochrome c oxidase subunit 6A1)
- RPLP2 (ribosomal protein lateral stalk subunit P2)
- RPS7 (ribosomal protein S7)
- RPS3 (ribosomal protein S3)

Decreased expression (9):
MYL6, RPL11, MAGED1, BRD9, HLA-B, HNRNPD, KIAA0319L, HDGFL3, FXYD6-FXYD2

Gene list: DC-99-NQ50_0.01uM
Dose=0.01uM, 4-methyl-2-(2-oxo-3-(4-(trifluoromethyl)benzyl)imidazolidin-1-yl)-N-(pyridin-3-ylmethyl)thiazole-5-carboxamide, SCD inhibitor targeting SCD (Novartis, 25095148)
Link: https://pubchem.ncbi.nlm.nih.gov/compound/25095148
